# Mir-191 Directly Oncogenes Seq GSE63555 1

Organism: Homo sapiens
Source: Enrichr library RNAseq Automatic GEO Signatures Human
Set type: genes differentially expressed between conditions of a GEO RNA-seq study

Up-regulated or higher (250):
LEPROTL1, PTPRK, TBC1D3, CRYBG1, TMEM245, CDC50A, BICD2, TMOD2, GFPT2, HIPK3, SLC37A4, PHF6, ZBTB2, SBDS, LRRC75A, NPIPB9, CTD-2192J16.24, FAM89A, BRD3OS, CEP20, RP11-111H13.1, SGPP1, KLHDC10, FANK1, CXADR,
FEM1B, AK3, ARFIP1, RCAN3, PPP1CB, DHCR24, RGS2, COPS4, IPPK, ARL8B, ARMCX2, TOB2, CAPN12, ETNK1, PTAR1, PRRG1, RP11-903H12.5, HLTF, NREP, MFHAS1, EPB41, CLASP2, BIRC3, RIDA, SKIDA1,
RAB2B, API5, KB-1027C11.4, LNX2, ST8SIA5, RGL1, MOK, LMBR1L, RNF8, SPRING1, DPY19L4, ALCAM, ZDHHC5, DTD2, CFAP44, HLA-L, BBOF1, FKBP14, USP18, NXT2, RWDD2A, EARS2, CIPC, BRD7, ADCK1,
MIEF1, TRAPPC10, WDFY1, FZD5, NBR1, TMEM231, CETN2, MORF4L2, KNL1, TRMT6, ATCAY, ISY1, DCTN4, VPS72, KBTBD6, ARHGAP12, SEPTIN2, GET1, LRRC8A, ODAD4, DUS2, IFFO2, TBC1D2B, CAPZA1, TTC9C,
GPHRA, RPS6KA3, TOR1B, SERTAD3, STAT5B, GLTP, PCSK9, MISP, SIDT2, GPHRB, NFATC2IP, PPARA, GNL3L, TIMP2, ZNF275, LRRC47, AGPAT2, SLC7A1, RPN1, EML5, EIF3FP3, DNAH7, RP11-255H23.2, RMND5A, ORC3,
CDRT4, URM1, TIMM10B, CCDC127, DUSP3, FAM219B, SAMD8, MTMR12, DYRK2, SLC40A1, LAMTOR1, ANG, SLC6A16, RP11-835E18.4, GTF2IP4, CCDC200, CTD-2206N4.4, YBX3, C1QTNF9B, TDG, MAPK6, IST1, RARG, ANKMY1, NOTCH2,
ZNF169, ZBTB10, CTC-429P9.4, RPS6KA1, GCNT2, APAF1, ENTPD4, MFAP3, MORC3, CNOT11, STX3, KCNJ5, MIGA1, TSPAN13, SLC17A5, FRMD8, SLFN11, TMED10, RP11-1280N14.3, DUSP7, WDR19, PIGA, TAF5, TMEM38B, EOGT,
TCEAL9, BRWD3, SLC7A2, SAR1A, WDR35, CRK, COG6, LZTFL1, ZNF432, MESD, ZNF473, UBE2Q2P2, CMTR2, SETD3, ZNF587B, TMEM150A, PAFAH1B1, DDHD1, ARL13B, PARN, WWP1, C5orf15, IRF9, MTURN, RCC2,
LIN7B, TMEM39A, RPL10, CDCA7L, TMEM70, CLIP1, FAM78A, LYSMD3, SMAD1, PPT2, CCNE1, CNN3, MAX, RP11-561B11.2, CCNI, PHC2, RMDN3, PRRC1, BRMS1L, PZP, PIK3R3, MRPS7, TIMCC, SLC25A24, BNIP1,
OXSR1, SNN, PPM1L, TRAM2, RAB4A, SLC38A7, PRMT6, FZD3, SLC39A13, SPAG9, PABPN1, TJP1, VNN3P, ADIPOR1, C4orf46, ZXDB, ANKRD27, KLF7, RLIM, DNAJB7, TRIM37, RAB22A, LRRC34, BCAT2, STARD7

Down-regulated or lower (250):
NCR3LG1, CCN2, RFTN1, SETD5, KLRC4-KLRK1, NLRP1, HK1, EPGN, CEP68, SMIM13, CTD-2124B8.2, TMEM37, PLEKHA8, FMN1, TNFAIP8, CFAP97, AC004813.1, TRMT1L, ELL2, RPRD2, NBPF6, CDC42SE2, TNPO1, PSMC2, ZNF724,
NCOA3, RUNX2, MYPN, ITPRIPL2, GPRC5A, PAK1, ATXN2L, PRKAR2A, ADGRG6, RP11-728K20.1, CCDC34, SERPINB5, BMAL2, ACOT7, LSR, FRS2, ADGRG1, RALBP1, TNFSF11, EIF4G3, PTENP1, RAP2B, RPN2, LOXL2, MDM2,
PIEZO2, POFUT4, NEK7, SERP1, SYNM, AP1S3, PHIP, GEMIN2, RP11-611O2.3, PHTF2, EIF5A2, TAF4, TBC1D5, NPR3, FNDC3B, MARCHF6, KIF5C, CDKN2B, ADAM10, UTP25, RAB8B, DUSP16, ZNF594, SKIC3, EXD2,
PRAG1, TXLNG, ZNF628, PTEN, EDEM3, SAMHD1, MSI2, KHSRP, OLR1, SMC2, FAM3C, SHROOM3, STYX, PANX1, DUSP4, GGA2, OTUD4, RP11-20I23.1, POMK, SLC7A11, GNS, PGM2, IGFBP3, EPS15, POU2F1,
ZNF860, GNB5, PTPRB, ZNF460, EDNRA, ODAD3, KCTD5, RRM2, KIAA0040, RBBP5, MMGT1, SDC2, RCAN1, TPM4, SMARCAD1, SUSD5, POLR2D, CEMIP2, SLC36A4, IL6, AFF4, SUPT16HP1, SUPT4H1, ATP6V1F, TOR1AIP1,
PHF2, TRIM16, AVL9, SLC35A1, CYCS, STARD3NL, POP4, TCF7L1, EIF4EBP2, RP11-762I7.5, LZIC, PAPPA, ZC3HAV1L, CHSY1, MOB3B, POMGNT1, ZNF252P, DUSP5, TTPAL, ZFPM2, HIPK1, SERINC1, CHRM3, FAM117A, G3BP2,
EMB, WNK2, CAMSAP1, SAMD12, AC090094.1, CERS6, TRIM16L, CDK8, NUFIP2, LIN7C, AHCYL2, GDA, MBNL1, MAP1B, PAPOLA, IER3, SLC12A8, TMSB4XP6, RAPGEF6, DCBLD2, ARL5B, AMFR, NFIA, DDIAS, RABEP1,
C1orf122, RAD1, ARL2-SNX15, ROR1, DR1, PTPRR, GCC2, COL3A1, SUDS3, RNF6, IL1R1, GOLIM4, RP5-862P8.2, VCF1, PEG10, BTF3L4P2, JAG1, ABHD5, ANKFY1, FAF2, ABHD2, TMEM109, GPR39, MMS22L, PSMC1P1,
RP11-548K23.11, CFDP1, PHACTR4, C4BPB, CERS2, ABCA4, TNXB, PABIR2, LIMD1, PRUNE1, PPARGC1A, MED13L, DIXDC1, FYCO1, DLG1, TM4SF19-DYNLT2B, PHF20, HELB, ADAM23, DNAJC6, ITSN2, NUDT19, FKBP5, KRCC1, SPOPL,
HLCS, RP11-820K3.4, VEZT, HTRA3, RNF2, SMAD5, ZNF280C, JOSD1, SYNC, TCIM, PODXL, RP11-823P9.3, H3C12, RHOQP1, GCLC, ABCE1, IPO5, RP11-443P15.2, CHAMP1, LYSMD1, IL6ST, CDCA4, RNF11, UNKL, THBS1

Study: GSE63555
